# Gallic acid_HS-578T

Organism: Homo sapiens
Source: Harmonizome dataset Tahoe Therapeutics Tahoe 100M Perturbation Atlas
Set type: drug perturbation
Association: gene-drug perturbation associations by differential expression of gene following drug perturbation
Measurement: gene expression by RNA-seq

Gallic acid perturbation in HS-578T cell line (Tahoe Therapeutics)

Increased expression (100):
- COL6A3 (collagen type VI alpha 3 chain)
- ENO1 (enolase 1)
- MYH9 (myosin heavy chain 9)
- VEGFA (vascular endothelial growth factor A)
- MT2A (metallothionein 2A)
- PLOD2 (procollagen-lysine,2-oxoglutarate 5-dioxygenase 2)
- SPOCK1 (SPARC (osteonectin), cwcv and kazal like domains proteoglycan 1)
- COL5A1 (collagen type V alpha 1 chain)
- AHNAK (AHNAK nucleoprotein)
- NDRG1 (N-myc downstream regulated 1)
- CALR (calreticulin)
- CDH13 (cadherin 13)
- ASPH (aspartate beta-hydroxylase)
- GBE1 (1,4-alpha-glucan branching enzyme 1)
- HSP90AB1 (heat shock protein 90 alpha family class B member 1)
- P4HB (prolyl 4-hydroxylase subunit beta)
- HSP90B1 (heat shock protein 90 beta family member 1)
- EEF2 (eukaryotic translation elongation factor 2)
- JARID2 (jumonji and AT-rich interaction domain containing 2)
- APP (amyloid beta precursor protein)
- ERRFI1 (ERBB receptor feedback inhibitor 1)
- PPP1R15A (protein phosphatase 1 regulatory subunit 15A)
- MACF1 (microtubule actin crosslinking factor 1)
- PLEC (plectin)
- NPM1 (nucleophosmin 1)
- RUNX1 (RUNX family transcription factor 1)
- LOXL2 (lysyl oxidase like 2)
- HSP90AA1 (heat shock protein 90 alpha family class A member 1)
- HIVEP2 (HIVEP zinc finger 2)
- NFE2L1 (NFE2 like bZIP transcription factor 1)
- POTEF (POTE ankyrin domain family member F)
- RPL3 (ribosomal protein L3)
- KCNMA1 (potassium calcium-activated channel subfamily M alpha 1)
- MYO10 (myosin X)
- NALF1 (NALCN channel auxiliary factor 1)
- NAV1 (neuron navigator 1)
- DOCK5 (dedicator of cytokinesis 5)
- SERPINE1 (serpin family E member 1)
- EGFR (epidermal growth factor receptor)
- MYL6 (myosin light chain 6)
- TRIO (trio Rho guanine nucleotide exchange factor)
- MAP4K4 (mitogen-activated protein kinase kinase kinase kinase 4)
- NOTCH2 (notch receptor 2)
- EFNA5 (ephrin A5)
- ACTG1 (actin gamma 1)
- BNIP3 (BCL2 interacting protein 3)
- HSPA8 (heat shock protein family A (Hsp70) member 8)
- HYOU1 (hypoxia up-regulated 1)
- HIPK2 (homeodomain interacting protein kinase 2)
- PDIA6 (protein disulfide isomerase family A member 6)
- RPS12 (ribosomal protein S12)
- ITPR3 (inositol 1,4,5-trisphosphate receptor type 3)
- NAV2 (neuron navigator 2)
- HAS2 (hyaluronan synthase 2)
- FAT1 (FAT atypical cadherin 1)
- RPS3 (ribosomal protein S3)
- SFPQ (splicing factor proline and glutamine rich)
- PTPRG (protein tyrosine phosphatase receptor type G)
- PPFIBP1 (PPFIB scaffold protein 1)
- DST (dystonin)
- HSPA9 (heat shock protein family A (Hsp70) member 9)
- ANKRD11 (ankyrin repeat domain 11)
- AGAP1 (ArfGAP with GTPase domain, ankyrin repeat and PH domain 1)
- MCL1 (MCL1 apoptosis regulator, BCL2 family member)
- ENO2 (enolase 2)
- COL4A1 (collagen type IV alpha 1 chain)
- EIF4A1 (eukaryotic translation initiation factor 4A1)
- TNS1 (tensin 1)
- RPL37A (ribosomal protein L37a)
- APLP2 (amyloid beta precursor like protein 2)
- ASAP1 (ArfGAP with SH3 domain, ankyrin repeat and PH domain 1)
- PTK2 (protein tyrosine kinase 2)
- FMNL2 (formin like 2)
- DYNC1H1 (dynein cytoplasmic 1 heavy chain 1)
- PCBP2 (poly(rC) binding protein 2)
- AKAP12 (A-kinase anchoring protein 12)
- UACA (uveal autoantigen with coiled-coil domains and ankyrin repeats)
- ITPR1 (inositol 1,4,5-trisphosphate receptor type 1)
- FAM219A (family with sequence similarity 219 member A)
- TPM3 (tropomyosin 3)
- SMYD3 (SET and MYND domain containing 3)
- RPL23 (ribosomal protein L23)
- B2M (beta-2-microglobulin)
- SPTBN1 (spectrin beta, non-erythrocytic 1)
- COL7A1 (collagen type VII alpha 1 chain)
- TLN1 (talin 1)
- ANGPTL4 (angiopoietin like 4)
- MSN (moesin)
- KTN1 (kinectin 1)
- DNAJC5 (DnaJ heat shock protein family (Hsp40) member C5)
- HNRNPU (heterogeneous nuclear ribonucleoprotein U)
- PTPN14 (protein tyrosine phosphatase non-receptor type 14)
- DSPP (dentin sialophosphoprotein)
- SETBP1 (SET binding protein 1)
- ANXA1 (annexin A1)
- BACE2 (beta-secretase 2)
- ABCA1 (ATP binding cassette subfamily A member 1)
- HNRNPR (heterogeneous nuclear ribonucleoprotein R)
- YBX1 (Y-box binding protein 1)
- BNIP3L (BCL2 interacting protein 3 like)

Decreased expression (100):
- IGFBP3 (insulin like growth factor binding protein 3)
- COL1A1 (collagen type I alpha 1 chain)
- GAPDH (glyceraldehyde-3-phosphate dehydrogenase)
- VIM (vimentin)
- FN1 (fibronectin 1)
- IER3 (immediate early response 3)
- HSPA5 (heat shock protein family A (Hsp70) member 5)
- CXCL8 (C-X-C motif chemokine ligand 8)
- TM4SF1 (transmembrane 4 L six family member 1)
- NKAIN3 (sodium/potassium transporting ATPase interacting 3)
- PALLD (palladin, cytoskeletal associated protein)
- TFPI (tissue factor pathway inhibitor)
- DPYD (dihydropyrimidine dehydrogenase)
- CALD1 (caldesmon 1)
- VCL (vinculin)
- SPAG9 (sperm associated antigen 9)
- CLIC4 (CLIC family member 4)
- EGR1 (early growth response 1)
- TIMP3 (TIMP metallopeptidase inhibitor 3)
- SEMA5A (semaphorin 5A)
- CD44 (CD44 molecule (IN blood group))
- MARCKS (myristoylated alanine rich protein kinase C substrate)
- STC1 (stanniocalcin 1)
- RRBP1 (ribosome binding protein 1)
- TMSB10 (thymosin beta 10)
- MBNL1 (muscleblind like splicing regulator 1)
- POSTN (periostin)
- OSMR (oncostatin M receptor)
- LOX (lysyl oxidase)
- PAPPA (pappalysin 1)
- RAD21 (RAD21 cohesin complex component)
- SERPINE2 (serpin family E member 2)
- MAP1B (microtubule associated protein 1B)
- LMAN1 (lectin, mannose binding 1)
- COL1A2 (collagen type I alpha 2 chain)
- ZC3HAV1 (zinc finger CCCH-type containing, antiviral 1)
- SQLE (squalene epoxidase)
- TMEM158 (transmembrane protein 158)
- THY1 (Thy-1 cell surface antigen)
- RIGI (RNA sensor RIG-I)
- TMEM263 (transmembrane protein 263)
- CAV1 (caveolin 1)
- ALCAM (activated leukocyte cell adhesion molecule)
- KHDRBS1 (KH RNA binding domain containing, signal transduction associated 1)
- ARFGAP3 (ARF GTPase activating protein 3)
- SLC39A14 (solute carrier family 39 member 14)
- EXT1 (exostosin glycosyltransferase 1)
- ZFAND3 (zinc finger AN1-type containing 3)
- GNB1 (G protein subunit beta 1)
- H1-0 (H1.0 linker histone)
- NREP (neuronal regeneration related protein)
- IL6ST (interleukin 6 cytokine family signal transducer)
- F3 (coagulation factor III, tissue factor)
- PRRC1 (proline rich coiled-coil 1)
- UBC (ubiquitin C)
- PXDN (peroxidasin)
- AP2B1 (adaptor related protein complex 2 subunit beta 1)
- WASF2 (WASP family member 2)
- TRAM1 (translocation associated membrane protein 1)
- PDLIM5 (PDZ and LIM domain 5)
- SBF2 (SET binding factor 2)
- P4HA2 (prolyl 4-hydroxylase subunit alpha 2)
- TAPBP (TAP binding protein)
- RAB2A (RAB2A, member RAS oncogene family)
- AP3B1 (adaptor related protein complex 3 subunit beta 1)
- INHBA (inhibin subunit beta A)
- ICAM1 (intercellular adhesion molecule 1)
- SOD2 (superoxide dismutase 2)
- RIPK2 (receptor interacting serine/threonine kinase 2)
- ARPC2 (actin related protein 2/3 complex subunit 2)
- EBF1 (EBF transcription factor 1)
- WSB1 (WD repeat and SOCS box containing 1)
- PIEZO2 (piezo type mechanosensitive ion channel component 2)
- TFG (trafficking from ER to golgi regulator)
- DPYSL3 (dihydropyrimidinase like 3)
- JAK2 (Janus kinase 2)
- HMGA1 (high mobility group AT-hook 1)
- TMEM39A (transmembrane protein 39A)
- HP1BP3 (heterochromatin protein 1 binding protein 3)
- ARF1 (ARF GTPase 1)
- SRGN (serglycin)
- NUCKS1 (nuclear casein kinase and cyclin dependent kinase substrate 1)
- TOP2A (DNA topoisomerase II alpha)
- TUBB (tubulin beta class I)
- GLIPR1 (GLI pathogenesis related 1)
- ARL6IP1 (ARL6 interacting reticulophagy regulator 1)
- LOC112694756 (uncharaterized LOC112694756)
- TMEM123 (transmembrane protein 123)
- GOLT1B (golgi transport 1B)
- FKBP10 (FKBP prolyl isomerase 10)
- HDLBP (high density lipoprotein binding protein)
- PABPC1 (poly(A) binding protein cytoplasmic 1)
- VDAC1 (voltage dependent anion channel 1)
- CNTN5 (contactin 5)
- MORF4L2 (mortality factor 4 like 2)
- NFKBIZ (NFKB inhibitor zeta)
- RAP1B (RAP1B, member of RAS oncogene family)
- RHEB (Ras homolog, mTORC1 binding)
- RICTOR (RPTOR independent companion of MTOR complex 2)
- RASA2 (RAS p21 protein activator 2)
